Organism: Homo sapiens
Source: Enrichr library LINCS L1000 Chem Pert
Set type: genes differentially expressed after treatment with a drug or compound
Resource: https://clue.io/

Up-regulated or higher (59):
- PUS7L (pseudouridine synthase 7 like)
- TCP11L1 (t-complex 11 like 1)
- HAX1 (HCLS1 associated protein X-1)
- ATP2B1 (ATPase plasma membrane Ca2+ transporting 1)
- TCTN1 (tectonic family member 1)
- GRK6 (G protein-coupled receptor kinase 6)
- RETREG2 (reticulophagy regulator family member 2)
- EMX1 (empty spiracles homeobox 1)
- IL16 (interleukin 16)
- SZRD1 (SUZ RNA binding domain containing 1)
- HTR3A (5-hydroxytryptamine receptor 3A)
- ODR4 (odr-4 GPCR localization factor homolog)
- P4HA2 (prolyl 4-hydroxylase subunit alpha 2)
- ENPP1 (ectonucleotide pyrophosphatase/phosphodiesterase 1)
- ASCL1 (achaete-scute family bHLH transcription factor 1)
- DLEC1 (DLEC1 cilia and flagella associated protein)
- ZNHIT6 (zinc finger HIT-type containing 6)
- ALDH9A1 (aldehyde dehydrogenase 9 family member A1)
- KRT38 (keratin 38)
- CDC14B (cell division cycle 14B)
- IGFBP1 (insulin like growth factor binding protein 1)
- ATP6V0C (ATPase H+ transporting V0 subunit c)
- ALDOA (aldolase, fructose-bisphosphate A)
- GLI2 (GLI family zinc finger 2)
- GRIN2A (glutamate ionotropic receptor NMDA type subunit 2A)
- PRPF18 (pre-mRNA processing factor 18)
- C1orf116 (chromosome 1 open reading frame 116)
- VPS9D1 (VPS9 domain containing 1)
- NFKBIB (NFKB inhibitor beta)
- RAI14 (retinoic acid induced 14)
- KCNK1 (potassium two pore domain channel subfamily K member 1)
- DYNLL1 (dynein light chain LC8-type 1)
- AVEN (apoptosis and caspase activation inhibitor)
- ARFIP2 (ARF interacting protein 2)
- PPIA (peptidylprolyl isomerase A)
- CLEC1B (C-type lectin domain family 1 member B)
- MIS18A (MIS18 kinetochore protein A)
- SHTN1 (shootin 1)
- DR1 (down-regulator of transcription 1)
- MAP3K3 (mitogen-activated protein kinase kinase kinase 3)
- APEH (acylaminoacyl-peptide hydrolase)
- ZNHIT2 (zinc finger HIT-type containing 2)
- SLC35B1 (solute carrier family 35 member B1)
- NUP188 (nucleoporin 188)
- ARHGAP26 (Rho GTPase activating protein 26)
- H2BC4 (H2B clustered histone 4)
- ZNF783 (zinc finger protein 783)
- APPBP2 (amyloid beta precursor protein binding protein 2)
- B4GALT4 (beta-1,4-galactosyltransferase 4)
- BMP8A (bone morphogenetic protein 8a)
- FEZ2 (fasciculation and elongation protein zeta 2)
- KHDRBS3 (KH RNA binding domain containing, signal transduction associated 3)
- ATP9A (ATPase phospholipid transporting 9A)
- EPHA3 (EPH receptor A3)
- CCL18 (C-C motif chemokine ligand 18)
- HNRNPA3 (heterogeneous nuclear ribonucleoprotein A3)
- MAN2B1 (mannosidase alpha class 2B member 1)
- EI24 (EI24 autophagy associated transmembrane protein)
- DDB2 (damage specific DNA binding protein 2)

Down-regulated or lower (64):
ADAP1, AGL, ANO10, ARL3, ATF5, ATP6V1D, BABAM2, CBLL1, CBX8, CCL19, CD209, CD33, CDKN2A, CLINT1, COCH, COPB2, DMAC2L, EGOT, EPHB1, ERG28, FGF14, G6PC2, GABRA6, GAPDH, GJA4,
GPAA1, GUF1, GYPA, H4C4, HNF4A, HOXB8, HSD17B11, JMJD6, KRT5, LRPAP1, MACF1, MAP4K5, MTCL1, NCOA3, NPEPL1, NPR2, NR3C1, NUDT7, OGT, OPLAH, PKLR, PLCB3, PNOC, PPP1R9A, PPP4C,
PTPN13, QTGAL, RAB21, RAP2A, RECK, REEP4, SGF29, SNHG20, SOX11, SPAG7, TACC2, TAF6, TOP2A, TRPM3

Gene list: CPC006 NCIH1836 6H-tg101348-11.1
